Set: Sum52Pe Treated Pi3K-Mtor Inhibitors GSE123740 4
Species: Homo sapiens
Database: Enrichr library RNAseq Automatic GEO Signatures Human
Study: GSE123740
Set type: genes differentially expressed between conditions of a GEO RNA-seq study

Up-regulated or higher (250):
ABCC5, AC007325.2, ACVR1, ADGRF1, AGR2, AHNAK, AHSA2P, ALCAM, ANKRD13A, ANKRD30A, ANO7, ANXA6, AP000769.1, ARHGEF37, ARID5B, ASAP1, ATOH8, ATOSA, ATP10A, ATP8A2P1, B4GALT5, BAG1, BCAS1, BCL2L1, BCL6,
BICDL1, BIRC3, BMP4, C1orf116, C1orf21, C2CD3, C6orf141, CABLES1, CACNA2D3, CACNG4, CALCOCO1, CALR, CAPN9, CBLL1, CCNG2, CD36, CD9, CDC42BPA, CDC42EP3, CERK, CFAP70, CFLAR, CH507-42P11.8, CHPT1, CITED4,
CORO2B, CRELD2, CRIM1, CRISP3, CSAD, CSRNP1, CUL7, CXCL13, CYFIP2, CYP1A1, CYP4Z1, DAPK2, DAZAP2, DDX17, DKK1, DNAH5, DOCK5, DQX1, DSTN, ECHDC2, EDN1, EDN2, EFEMP1, EFHC1, EFNA1,
ELAPOR1, ELF3, ELL2, EMP1, EMP2, ENC1, ENGASE, EPAS1, ERBB2, F3, FAM110B, FAM13A, FAM43A, FBXO32, FRMPD1, GLI3, GPRC5A, GSTK1, H1-2, H2AC6, H2BC21, HEG1, HELZ2, HSD11B2, HSD17B13,
HSF4, HSP90AA1, HSP90AB1, HSPA1A, HSPA1B, HSPA2, HSPA8, HSPH1, ICA1, IGFBP3, IL17RC, IL17RE, INHBB, IRS1, ITPR1, JUN, KAT6B, KCNK12, KDM7A, KLF4, KLF7, KLF9, KLHDC7A, KLK5, KLK8,
KRT15, KRT23, KRT4, LAMB1, LAMB2, LDLRAD4, LIMA1, LPCAT1, LPIN1, LPIN3, LRRC46, MBIP, MEAF6, MGP, MLPH, MMP24OS, MS4A7, MTERF4, MUM1, MVP, MYL6, MYO1B, NAIP, NDRG1, NEBL,
NEDD4L, NEIL1, NEURL1, NOP53, NRBP2, NRP1, OSBPL9, OSR2, OTULINL, P2RY1, PCP4, PDE8B, PER1, PGM5, PLEKHM1P1, PLEKHM3, PPP1R3E, PPT1, PREP, PREX1, PRPS1, PRSS23, PSCA, PTCHD1, PTGER4,
PTPN14, RBM5, RBPMS, RHOB, RIN2, RORC, RP1, RP11-184J23.2, RP11-61L23.2, RPL13A, RPL24, RPL3, RPL7A, RPS27, RPS4X, RSRP1, RTN2, SAT1, SCNN1A, SCRN2, SELENBP1, SEMA6D, SGK1, SH2B1, SLC22A23,
SLC24A3, SLC25A29, SLC2A12, SLC40A1, SLC44A1, SLC66A3, SOX9, SPINK5, SPSB1, SPTLC3, SPTSSB, SRGAP2, SRSF5, SRSF6, STAT6, STK39, STOM, SYBU, TBC1D8, TBPL1, TCAF2, TENT5B, TFAP2A, TGFB2, TGFBR3,
TMC4, TMEM131L, TMEM139, TMEM164, TMEM50B, TMPRSS2, TMTC1, TNFSF10, TRERF1, TRIM29, TRIM52, TRNP1, TSC22D1, TSPYL4, TTC6, TTLL3, UCP3, UGDH, VAMP2, VN1R53P, WDR26, ZC3H12A, ZFP36L2, ZMAT1, ZNF552

Down-regulated or lower (250):
NCAPG, RBBP8, DSN1, SLC7A1, JPT1, ABCG1, LGALS1, IDH1, RIPOR3, ABCA12, TCEA1, CDKN1A, UHRF1, RGS3, IARS1, SCD, ME1, FTH1, MCM7, CENPO, MCM2, WDR76, NCAPH, C19orf48P, PSPH,
GFPT1, CTPS1, GINS2, SESN2, CENPN, CLSPN, UCP2, SPAG5, E2F2, RAD51, DUSP5, RAD54L, BEX2, GPT2, TARS1, TOP1, GTPBP2, FANCI, KNL1, BLM, RHNO1, SLC25A10, FAM107B, INKA2, SRSF1,
NUPR1, BRCA1, PKMYT1, KIF21B, SLC1A4, MKI67, YARS1, GDF15, NCAPG2, MTHFD1L, DDIT4, KCNJ12, PRIM1, PCK2, S100A9, LHFPL2, FAIM2, TRPV6, AP2S1, SIPA1L2, ASS1, CENPU, TRIB3, GADD45A, MFSD2A,
ARHGAP11A, SLC3A2, GGCT, ADM2, SMC2, FHL2, DNMT1, CBS, CEP55, CLIC4, GAB2, NIBAN1, BIRC5, RAD51AP1, IER3, IQGAP3, CLGN, CLCA2, NFE2L1, MELK, SLC7A5, HEPHL1, RNASEH2A, TMEM123, TONSL,
DTL, VEGFA, CCNA2, KLHDC7B, STC2, CES1, HSPA9, ORC6, WARS1, ESPL1, SLC31A1, CDC45, LRRC59, PTPDC1, DUSP6, NEDD4, CDC6, TMPO, CCNB2, OAS3, CKS1B, TIMELESS, MARS1, MAPK6, HACD2,
LMO4, NEDD1, WDHD1, TRIL, DDIAS, SLC4A8, RBCK1, CHAF1A, ATP2C2, SHCBP1, FANCA, ONECUT2, EXO1, TUBB, STMN1, ATAD2, SH3BP2, TGM1, PRELP, ALPK1, TK1, IDH2, MAD2L1, KIF2C, GRPEL2,
GINS4, CDCA5, BLTP3A, TNC, RNF152, CREG1, FIGNL1, DGAT2, RAPGEF3, NEURL1B, MYO10, ITGA6, RAPH1, DHTKD1, POLQ, RNF187, LIG1, MAL2, GGH, RRM2, AARS1, NUSAP1, KRT86, TSEN15, BRCA2,
XPOT, STK17B, G6PD, FADS2, PHGDH, TUBA1B, PRC1, VAT1, ADGRG1, CDC25A, CHAC1, TPD52L1, MCM10, ARHGAP26, SPARC, CARS1, PYCR1, TIAM1, ETV4, KRT81, NCAPD3, TRIP13, MYBL2, SMC4, CDKN3,
NME1, CASP14, SLC7A11, LRP8, KIF4A, ZWINT, SLC6A9, ECT2, LGALS12, POC1A, TNFRSF10B, LONP1, LMNB1, NECTIN1, ARHGEF2, ACAT2, ACER3, KNTC1, GARS1, FOXM1, ASNS, TPX2, AZGP1, LDHA, UNC5B,
KEL, ESRP1, FANCD2, MCM5, MMS22L, UQCC2, DSCC1, PYGB, STIL, CHAF1B, CEBPG, SAPCD2, EIF4EBP1, DDIT3, GINS1, PCNA, BRIP1, MARK1, ETV5, SLC1A5, SARS1, TCF19, MCM3, SHMT2, PCLAF
